# MYBL1

Organism: Homo sapiens
Source: Harmonizome dataset CM4AI KOLF21J CRISPRi Gene Perturbation Atlas
Set type: gene perturbation
Association: gene-gene perturbation associations by differential expression of gene A following perturbation of gene B
Measurement: gene expression by RNA-seq

v-myb avian myeloblastosis viral oncogene homolog-like 1.  (NCBI Entrez Gene Database, 4603)

Increased expression (194):
CIBAR2, GDF6, PKD2L1, MYO1G, CNTNAP4, KLRF1, IFIT1B, CD80, LAMA1, GJB1, ASIC4, PGR, BNIP5, DMRTB1, HHEX, C17orf113, IGFL2, CXorf65, GPR52, FGL2, MS4A4E, GRXCR2, PPARD, KRT24, CD1D,
SPINK4, OR2B6, CABP4, MGAM2, PCDHB1, GPR26, OR2J2, IL2RA, TREML2, CDKN2B, WNT8B, PNOC, MS4A18, PTGFR, TRAT1, GFI1, FHL5, MYOM2, MFAP5, TNFSF18, RPE65, OLIG2, PDE7B, TRPC5OS, UCN,
ABCC12, SLC2A5, C20orf202, SMLR1, CEACAM6, FMO1, SPRR2B, TMIGD1, TCERG1L, AVPR1A, PMIS2, H1-8, CPHXL, MYMK, TMEM238L, NOTCH2NLB, SLC25A2, SAG, LTF, MAP3K7CL, HTR6, MS4A6E, SYCP2, RAET1E, PLCXD3,
PTPRH, CLEC3A, BICD2, SIM2, F8A2, TPTE, GLP2R, OR2L2, GPR83, GDF7, ADAMTSL4-AS2, CRTAM, SLC6A12, ERICH6B, NANOGNB, CRYBB2, EDN2, NOG, MKRN3, VAX1, NGB, KCNC2, IL12B, ACSM5, WDFY4,
C9orf57, ITLN1, ACKR1, PAGE4, IL36R, MUCL1, VMO1, FCER1G, BTG4, HSFX2, WNT10B, SERPINB7, SPTA1, TYR, QRFP, SH2D1B, SLC6A20, SI, GFRAL, CLEC18C, LYL1, SERPINA6, ABCA10, LHX5, SLX1B,
NMUR2, ANKRD30B, SLC22A7, NPR3, XCR1, ZPLD1, SLC38A11, GALP, MMP13, TCN1, TMPRSS12, NUTM2D, ACTR3C, GPBAR1, RNF223, LAMP3, GCM1, ADAM32, PNMA3, ABCC3, WDR48, GALR1, LRP11, AP3B1, ANKS3,
PHC3, ACO1, DDR2, POLR2E, DNER, CA1, MRI1, GP6, MYCL, FREM2, GSK3B, LGALS4, ANKRD63, PLCXD2, KCNJ14, CLEC16A, TRMT61B, C2CD4D, SLC12A2, SLC9A2, NT5DC4, RHBDL3, GAS2L1, SLC1A1, TADA2A,
VWA5B1, PRDM15, MICB, GNB2, PHF8, ARFIP2, GNPDA2, PRKCQ, NENF, CHST13, PRPS1, TBCCD1, ACBD4, MAN1C1, DNAJB14, PRX, VRK3, MYRIP, PIGK

Decreased expression (90):
- MPZL2 (myelin protein zero like 2)
- PAX7 (paired box 7)
- TAS2R31 (taste 2 receptor member 31)
- PCDHB10 (protocadherin beta 10)
- PDF (peptide deformylase, mitochondrial)
- ZIC4 (Zic family zinc finger 4)
- CPLX1 (complexin 1)
- PRR29 (proline rich 29)
- LHX6 (LIM homeobox 6)
- STAG1 (STAG1 cohesin complex component)
- MS4A12 (membrane spanning 4-domains A12)
- GPR179 (G protein-coupled receptor 179)
- GSTP1 (glutathione S-transferase pi 1)
- A1CF (APOBEC1 complementation factor)
- GRIN2C (glutamate ionotropic receptor NMDA type subunit 2C)
- B3GNT8 (UDP-GlcNAc:betaGal beta-1,3-N-acetylglucosaminyltransferase 8)
- ASIC3 (acid sensing ion channel subunit 3)
- SPDYE6 (speedy/RINGO cell cycle regulator family member E6)
- ZPR1 (ZPR1 zinc finger)
- NAPSA (napsin A aspartic peptidase)
- EQTN (equatorin)
- PRELP (proline and arginine rich end leucine rich repeat protein)
- IRAG2 (inositol 1,4,5-triphosphate receptor associated 2)
- GCKR (glucokinase regulator)
- DNAAF6 (dynein axonemal assembly factor 6)
- PCDHGA3 (protocadherin gamma subfamily A, 3)
- KLF1 (KLF transcription factor 1)
- MYLK2 (myosin light chain kinase 2)
- CISH (cytokine inducible SH2 containing protein)
- CNR2 (cannabinoid receptor 2)
- GAB3 (GRB2 associated binding protein 3)
- CIMAP1D (CIMAP1 family member D)
- ELF4 (E74 like ETS transcription factor 4)
- H3C7 (H3 clustered histone 7)
- H2AZ1 (H2A.Z variant histone 1)
- RIMS4 (regulating synaptic membrane exocytosis 4)
- TWNK (twinkle mtDNA helicase)
- KRAS (KRas proto-oncogene, GTPase)
- GALNS (galactosamine (N-acetyl)-6-sulfatase)
- CBX4 (chromobox 4)
- PCDHB3 (protocadherin beta 3)
- SPINT2 (serine peptidase inhibitor, Kunitz type 2)
- CRIP1 (cysteine rich protein 1)
- AIMP1 (aminoacyl tRNA synthetase complex interacting multifunctional protein 1)
- IFT27 (intraflagellar transport 27)
- ANP32B (acidic nuclear phosphoprotein 32 family member B)
- KCNG2 (potassium voltage-gated channel modifier subfamily G member 2)
- CACNA1I (calcium voltage-gated channel subunit alpha1 I)
- ADGRB2 (adhesion G protein-coupled receptor B2)
- PTN (pleiotrophin)
- NADK2 (NAD kinase 2, mitochondrial)
- RPL7A (ribosomal protein L7a)
- PSMD9 (proteasome 26S subunit, non-ATPase 9)
- ZNF791 (zinc finger protein 791)
- OOEP (oocyte expressed protein)
- SCP2 (sterol carrier protein 2)
- IFT140 (intraflagellar transport 140)
- CCL26 (C-C motif chemokine ligand 26)
- MEGF8 (multiple EGF like domains 8)
- JAK2 (Janus kinase 2)
- PHAX (phosphorylated adaptor for RNA export)
- RIMS1 (regulating synaptic membrane exocytosis 1)
- KIAA0930 (KIAA0930)
- ZSWIM5 (zinc finger SWIM-type containing 5)
- SAAL1 (serum amyloid A like 1)
- JPH1 (junctophilin 1)
- CYB5R2 (cytochrome b5 reductase 2)
- IGF2R (insulin like growth factor 2 receptor)
- EFCAB12 (EF-hand calcium binding domain 12)
- PDCL2 (phosducin like 2)
- ALX3 (ALX homeobox 3)
- LRRC26 (leucine rich repeat containing 26)
- PGD (phosphogluconate dehydrogenase)
- GPR68 (G protein-coupled receptor 68)
- GNMT (glycine N-methyltransferase)
- NR1H2 (nuclear receptor subfamily 1 group H member 2)
- TNNC1 (troponin C1, slow skeletal and cardiac type)
- LSM3 (LSM3 homolog, U6 small nuclear RNA and mRNA degradation associated)
- RUMY3 (RUMY family member 3)
- USP39 (ubiquitin specific peptidase 39)
- SMARCD1 (SWI/SNF related BAF chromatin remodeling complex subunit D1)
- TRAPPC3 (trafficking protein particle complex subunit 3)
- CTU1 (cytosolic thiouridylase subunit 1)
- RAD51 (RAD51 recombinase)
- PANK2 (pantothenate kinase 2)
- ATP5F1B (ATP synthase F1 subunit beta)
- PPIF (peptidylprolyl isomerase F)
- AMT (aminomethyltransferase)
- GOLGA1 (golgin A1)
- CSNK1A1 (casein kinase 1 alpha 1)
